Varespladib
Homo sapiens, Enrichr library Proteomics Drug Atlas 2023

Set type: proteins whose abundance changes after treatment with a compound
Resource: https://www.nature.com/articles/s41587-022-01539-0

Up-regulated or higher (140):
- XTBD1 (XRN2 binding domain containing 1)
- SNRPE (small nuclear ribonucleoprotein polypeptide E)
- PDE3B (phosphodiesterase 3B)
- COMMD2 (COMM domain containing 2)
- CTDNEP1 (CTD nuclear envelope phosphatase 1)
- RPE (ribulose-5-phosphate-3-epimerase)
- SERPINC1 (serpin family C member 1)
- TUBB (tubulin beta class I)
- TTPA (alpha tocopherol transfer protein)
- ZNF169 (zinc finger protein 169)
- EIF5A (eukaryotic translation initiation factor 5A)
- MYL3 (myosin light chain 3)
- IGFN1 (immunoglobulin like and fibronectin type III domain containing 1)
- ANKRD39 (ankyrin repeat domain 39)
- CCDC112 (coiled-coil domain containing 112)
- PIGH (phosphatidylinositol glycan anchor biosynthesis class H)
- PRDX4 (peroxiredoxin 4)
- H1-2 (H1.2 linker histone, cluster member)
- HAUS1 (HAUS augmin like complex subunit 1)
- ZNRD2 (zinc ribbon domain containing 2)
- RPS27L (ribosomal protein S27 like)
- SGTA (small glutamine rich tetratricopeptide repeat co-chaperone alpha)
- KHDRBS1 (KH RNA binding domain containing, signal transduction associated 1)
- LSM3 (LSM3 homolog, U6 small nuclear RNA and mRNA degradation associated)
- KIF21B (kinesin family member 21B)
- ZNF100 (zinc finger protein 100)
- SMIM19 (small integral membrane protein 19)
- PPIA (peptidylprolyl isomerase A)
- PIH1D1 (PIH1 domain containing 1)
- RFNG (RFNG O-fucosylpeptide 3-beta-N-acetylglucosaminyltransferase)
- RPL3 (ribosomal protein L3)
- CIAO2B (cytosolic iron-sulfur assembly component 2B)
- GINS3 (GINS complex subunit 3)
- HAUS7 (HAUS augmin like complex subunit 7)
- DNAH5 (dynein axonemal heavy chain 5)
- ANKRD13C (ankyrin repeat domain 13C)
- ARHGAP11A (Rho GTPase activating protein 11A)
- CNTNAP4 (contactin associated protein family member 4)
- GALNT18 (polypeptide N-acetylgalactosaminyltransferase 18)
- DNAAF2 (dynein axonemal assembly factor 2)
- ZNF302 (zinc finger protein 302)
- S100A6 (S100 calcium binding protein A6)
- SDCCAG8 (SHH signaling and ciliogenesis regulator SDCCAG8)
- NDUFAB1 (NADH:ubiquinone oxidoreductase subunit AB1)
- IFT57 (intraflagellar transport 57)
- CHCHD4 (coiled-coil-helix-coiled-coil-helix domain containing 4)
- RPS19 (ribosomal protein S19)
- RHOC (ras homolog family member C)
- EPHX4 (epoxide hydrolase 4)
- BCAS2 (BCAS2 pre-mRNA processing factor)
- TFAP4 (transcription factor AP-4)
- ATP5F1D (ATP synthase F1 subunit delta)
- PLD6 (phospholipase D family member 6)
- ZNF431 (zinc finger protein 431)
- PCBP3 (poly(rC) binding protein 3)
- BRD10 (bromodomain containing 10)
- HNRNPA3 (heterogeneous nuclear ribonucleoprotein A3)
- CENPH (centromere protein H)
- CCT4 (chaperonin containing TCP1 subunit 4)
- RPL10A (ribosomal protein L10a)
- DOHH (deoxyhypusine hydroxylase)
- ERBB3 (erb-b2 receptor tyrosine kinase 3)
- COMMD8 (COMM domain containing 8)
- CSTF2 (cleavage stimulation factor subunit 2)
- LYPLA2 (lysophospholipase 2)
- HSPA8 (heat shock protein family A (Hsp70) member 8)
- CC2D2A (coiled-coil and C2 domain containing 2A)
- HMGB1 (high mobility group box 1)
- ABCA13 (ATP binding cassette subfamily A member 13)
- CCNQ (cyclin Q)
- RPS20 (ribosomal protein S20)
- PEA15 (proliferation and apoptosis adaptor protein 15)
- H1-3 (H1.3 linker histone, cluster member)
- GINS2 (GINS complex subunit 2)
- ZNF691 (zinc finger protein 691)
- MRM1 (mitochondrial rRNA methyltransferase 1)
- GABPB1 (GA binding protein transcription factor subunit beta 1)
- RPLP1 (ribosomal protein lateral stalk subunit P1)
- NOL3 (nucleolar protein 3)
- PEX19 (peroxisomal biogenesis factor 19)
- LSM1 (LSM1 homolog, mRNA degradation associated)
- DST (dystonin)
- H1-5 (H1.5 linker histone, cluster member)
- PLK1 (polo like kinase 1)
- H3C1 (H3 clustered histone 1)
- EEF2 (eukaryotic translation elongation factor 2)
- BIRC5 (baculoviral IAP repeat containing 5)
- FKBP1A (FKBP prolyl isomerase 1A)
- U2AF2 (U2 small nuclear RNA auxiliary factor 2)
- PEX5 (peroxisomal biogenesis factor 5)
- BCLAF3 (BCLAF1 and THRAP3 family member 3)
- ELOC (elongin C)
- KDM4C (lysine demethylase 4C)
- ZNF696 (zinc finger protein 696)
- UBE3D (ubiquitin protein ligase E3D)
- SP100 (SP100 nuclear body protein)
- PTPN18 (protein tyrosine phosphatase non-receptor type 18)
- EZR (ezrin)
- S100A3 (S100 calcium binding protein A3)
- SPC24 (SPC24 component of NDC80 kinetochore complex)
- CKS2 (CDC28 protein kinase regulatory subunit 2)
- TRPM7 (transient receptor potential cation channel subfamily M member 7)
- HNRNPU (heterogeneous nuclear ribonucleoprotein U)
- EHF (ETS homologous factor)
- EWSR1 (EWS RNA binding protein 1)
- SLC41A3 (solute carrier family 41 member 3)
- DEPDC1 (DEP domain containing 1)
- YBX3 (Y-box binding protein 3)
- PAIP2 (poly(A) binding protein interacting protein 2)
- TUBB3 (tubulin beta 3 class III)
- UBQLN1 (ubiquilin 1)
- TTLL4 (tubulin tyrosine ligase like 4)
- RGN (regucalcin)
- GREB1 (growth regulating estrogen receptor binding 1)
- PDLIM5 (PDZ and LIM domain 5)
- CBLC (Cbl proto-oncogene C)
- RPL37A (ribosomal protein L37a)
- RPS18 (ribosomal protein S18)
- HTD2 (hydroxyacyl-thioester dehydratase type 2)
- COMMD4 (COMM domain containing 4)
- HDAC5 (histone deacetylase 5)
- NUP62 (nucleoporin 62)
- ZNF451 (zinc finger protein 451)
- ATP5PF (ATP synthase peripheral stalk subunit F6)
- LRRC20 (leucine rich repeat containing 20)
- CHRNA5 (cholinergic receptor nicotinic alpha 5 subunit)
- GNB5 (G protein subunit beta 5)
- TMEM11 (transmembrane protein 11)
- DZIP3 (DAZ interacting zinc finger protein 3)
- STK16 (serine/threonine kinase 16)
- H1-4 (H1.4 linker histone, cluster member)
- TBX3 (T-box transcription factor 3)
- RPS21 (ribosomal protein S21)
- ZBTB24 (zinc finger and BTB domain containing 24)
- IL6ST (interleukin 6 cytokine family signal transducer)
- DPYSL5 (dihydropyrimidinase like 5)
- RPGR (retinitis pigmentosa GTPase regulator)
- GNG5 (G protein subunit gamma 5)
- HRAS (HRas proto-oncogene, GTPase)
- PKLR (pyruvate kinase L/R)

Down-regulated or lower (139):
- ABCC5 (ATP binding cassette subfamily C member 5)
- ABHD3 (abhydrolase domain containing 3, phospholipase)
- ACVR1B (activin A receptor type 1B)
- ACY1 (aminoacylase 1)
- ANKRD44 (ankyrin repeat domain 44)
- APLF (aprataxin and PNKP like factor)
- APOE (apolipoprotein E)
- ARHGAP23 (Rho GTPase activating protein 23)
- ASS1 (argininosuccinate synthase 1)
- ATF3 (activating transcription factor 3)
- ATG2A (autophagy related 2A)
- ATP7B (ATPase copper transporting beta)
- ATXN1L (ataxin 1 like)
- B3GALNT1 (beta-1,3-N-acetylgalactosaminyltransferase 1 (Globoside blood group))
- BAIAP2 (BAR/IMD domain containing adaptor protein 2)
- BLOC1S5 (biogenesis of lysosomal organelles complex 1 subunit 5)
- BORCS6 (BLOC-1 related complex subunit 6)
- C1QTNF3 (C1q and TNF related 3)
- CAB39L (calcium binding protein 39 like)
- CALHM2 (calcium homeostasis modulator family member 2)
- CCDC158 (coiled-coil domain containing 158)
- CCDC82 (coiled-coil domain containing 82)
- CCN2 (cellular communication network factor 2)
- CDK18 (cyclin dependent kinase 18)
- CDKN1A (cyclin dependent kinase inhibitor 1A)
- CLSTN3 (calsyntenin 3)
- CLTA (clathrin light chain A)
- COL14A1 (collagen type XIV alpha 1 chain)
- CREB3L2 (cAMP responsive element binding protein 3 like 2)
- CRIM1 (cysteine rich transmembrane BMP regulator 1)
- DAP (death associated protein)
- DNAJB2 (DnaJ heat shock protein family (Hsp40) member B2)
- DOCK3 (dedicator of cytokinesis 3)
- DOLK (dolichol kinase)
- DYNC2LI1 (dynein cytoplasmic 2 light intermediate chain 1)
- F13A1 (coagulation factor XIII A chain)
- F2 (coagulation factor II, thrombin)
- F5 (coagulation factor V)
- FN1 (fibronectin 1)
- FTL (ferritin light chain)
- FZD7 (frizzled class receptor 7)
- GALNT11 (polypeptide N-acetylgalactosaminyltransferase 11)
- GCH1 (GTP cyclohydrolase 1)
- GDE1 (glycerophosphodiester phosphodiesterase 1)
- GLMP (glycosylated lysosomal membrane protein)
- GRAMD4 (GRAM domain containing 4)
- GRN (granulin precursor)
- GSTM5 (glutathione S-transferase mu 5)
- H6PD (hexose-6-phosphate dehydrogenase/glucose 1-dehydrogenase)
- IGFBP3 (insulin like growth factor binding protein 3)
- INHBA (inhibin subunit beta A)
- IRAK2 (interleukin 1 receptor associated kinase 2)
- KANK3 (KN motif and ankyrin repeat domains 3)
- KIAA0825 (KIAA0825)
- KIAA1210 (KIAA1210)
- KRT222 (keratin 222)
- LAMA3 (laminin subunit alpha 3)
- LINGO1 (leucine rich repeat and Ig domain containing 1)
- LMCD1 (LIM and cysteine rich domains 1)
- LRP10 (LDL receptor related protein 10)
- LTBP1 (latent transforming growth factor beta binding protein 1)
- LTBP3 (latent transforming growth factor beta binding protein 3)
- MAGEA12 (MAGE family member A12)
- MINDY4 (MINDY lysine 48 deubiquitinase 4)
- MT1F (metallothionein 1F)
- MYO1G (myosin IG)
- NAA80 (N-alpha-acetyltransferase 80, NatH catalytic subunit)
- NCOR1 (nuclear receptor corepressor 1)
- NDFIP1 (Nedd4 family interacting protein 1)
- NDUFA11 (NADH:ubiquinone oxidoreductase subunit A11)
- NEBL (nebulette)
- NFATC2 (nuclear factor of activated T cells 2)
- NIPSNAP3A (nipsnap homolog 3A)
- NKIRAS2 (NFKB inhibitor interacting Ras like 2)
- NPTXR (neuronal pentraxin receptor)
- OGG1 (8-oxoguanine DNA glycosylase)
- PCSK6 (proprotein convertase subtilisin/kexin type 6)
- PDIA4 (protein disulfide isomerase family A member 4)
- PDP2 (pyruvate dehydrogenase phosphatase catalytic subunit 2)
- PJA1 (praja ring finger ubiquitin ligase 1)
- PLA2G12A (phospholipase A2 group XIIA)
- PLCB4 (phospholipase C beta 4)
- PPARD (peroxisome proliferator activated receptor delta)
- PRG4 (proteoglycan 4)
- PRKAA2 (protein kinase AMP-activated catalytic subunit alpha 2)
- PRR36 (proline rich 36)
- PSMC1 (proteasome 26S subunit, ATPase 1)
- PTEN (phosphatase and tensin homolog)
- PXMP4 (peroxisomal membrane protein 4)
- PYGM (glycogen phosphorylase, muscle associated)
- RAB30 (RAB30, member RAS oncogene family)
- RAB37 (RAB37, member RAS oncogene family)
- RAB5IF (RAB5 interacting factor)
- RAET1G (retinoic acid early transcript 1G)
- RBPJL (recombination signal binding protein for immunoglobulin kappa J region like)
- RGP1 (RGP1 partner of RAB6A GEF complex)
- RNF139 (ring finger protein 139)
- ROGDI (rogdi atypical leucine zipper)
- SGSH (N-sulfoglucosamine sulfohydrolase)
- SH3BGRL2 (SH3 domain binding glutamate rich protein like 2)
- SLC26A6 (solute carrier family 26 member 6)
- SLC39A8 (solute carrier family 39 member 8)
- SLX4 (SLX4 structure-specific endonuclease subunit)
- SNAI1 (snail family transcriptional repressor 1)
- SNX24 (sorting nexin 24)
- STAB1 (stabilin 1)
- SUCO (SUN domain containing ossification factor)
- SULT1A3 (sulfotransferase family 1A member 3)
- SYNE3 (spectrin repeat containing nuclear envelope family member 3)
- TAF1B (TATA-box binding protein associated factor, RNA polymerase I subunit B)
- TANK (TRAF family member associated NFKB activator)
- TATDN3 (TatD DNase domain containing 3)
- TCEA3 (transcription elongation factor A3)
- TINAGL1 (tubulointerstitial nephritis antigen like 1)
- TM7SF2 (transmembrane 7 superfamily member 2)
- TMEM135 (transmembrane protein 135)
- TMEM64 (transmembrane protein 64)
- TMEM68 (transmembrane protein 68)
- TNFAIP8 (TNF alpha induced protein 8)
- TNFSF9 (TNF superfamily member 9)
- TP53 (tumor protein p53)
- TPM1 (tropomyosin 1)
- TPPP (tubulin polymerization promoting protein)
- UBAP1 (ubiquitin associated protein 1)
- UNC80 (unc-80 subunit of NALCN channel complex)
- UNKL (unk like zinc finger)
- VPS13A (vacuolar protein sorting 13 homolog A)
- WDR90 (WD repeat domain 90)
- XIRP1 (xin actin binding repeat containing 1)
- YBX3 (Y-box binding protein 3)
- YIPF1 (Yip1 domain family member 1)
- YPEL5 (yippee like 5)
- ZFP64 (ZFP64 zinc finger protein)
- ZNF195 (zinc finger protein 195)
- ZNF503 (zinc finger protein 503)
- ZNF532 (zinc finger protein 532)
- ZSCAN21 (zinc finger and SCAN domain containing 21)
- ZSCAN25 (zinc finger and SCAN domain containing 25)
- ZSWIM1 (zinc finger SWIM-type containing 1)
